Gene list: BRD-K09597785
Species: Homo sapiens
Database: Harmonizome dataset LINCS L1000 CMAP Chemical Perturbation Consensus Signatures
Set type: small molecule perturbation
Association: gene-small molecule associations by differential expression of gene following small molecule perturbation
Measurement: gene expression by L1000 assay

Increased expression (47):
- CHP1 (calcineurin like EF-hand protein 1)
- RAC2 (Rac family small GTPase 2)
- TLR8 (toll like receptor 8)
- DIXDC1 (DIX domain containing 1)
- MAPKAPK5 (MAPK activated protein kinase 5)
- MSRB1 (methionine sulfoxide reductase B1)
- STARD8 (StAR related lipid transfer domain containing 8)
- MAP2K4 (mitogen-activated protein kinase kinase 4)
- NSDHL (NAD(P) dependent 3-beta-hydroxysteroid dehydrogenase NSDHL)
- TLR4 (toll like receptor 4)
- ARSB (arylsulfatase B)
- COG7 (component of oligomeric golgi complex 7)
- ZNF528 (zinc finger protein 528)
- FPR2 (formyl peptide receptor 2)
- TEKT2 (tektin 2)
- CETN2 (centrin 2)
- MYH2 (myosin heavy chain 2)
- PRKAR2A (protein kinase cAMP-dependent type II regulatory subunit alpha)
- CHN2 (chimerin 2)
- CITED1 (Cbp/p300 interacting transactivator with ED-rich tail 1)
- TAF5L (TATA-box binding protein associated factor 5 like)
- TM6SF1 (transmembrane 6 superfamily member 1)
- MED31 (mediator complex subunit 31)
- DRC8 (dynein regulatory complex subunit 8)
- CLTCL1 (clathrin heavy chain like 1)
- NECAB3 (N-terminal EF-hand calcium binding protein 3)
- ATP2A1 (ATPase sarcoplasmic/endoplasmic reticulum Ca2+ transporting 1)
- HS3ST3A1 (heparan sulfate-glucosamine 3-sulfotransferase 3A1)
- CTNS (cystinosin, lysosomal cystine transporter)
- SERPINA1 (serpin family A member 1)
- AACS (acetoacetyl-CoA synthetase)
- ACAT2 (acetyl-CoA acetyltransferase 2)
- ZNF189 (zinc finger protein 189)
- INSIG1 (insulin induced gene 1)
- SLC25A14 (solute carrier family 25 member 14)
- CAMK2B (calcium/calmodulin dependent protein kinase II beta)
- COQ7 (coenzyme Q7, hydroxylase)
- STC1 (stanniocalcin 1)
- SLA (Src like adaptor)
- NXPE3 (neurexophilin and PC-esterase domain family member 3)
- MSMO1 (methylsterol monooxygenase 1)
- IGHMBP2 (immunoglobulin mu DNA binding protein 2)
- TRPV2 (transient receptor potential cation channel subfamily V member 2)
- ST8SIA4 (ST8 alpha-N-acetyl-neuraminide alpha-2,8-sialyltransferase 4)
- GASK1B (golgi associated kinase 1B)
- IREB2 (iron responsive element binding protein 2)
- ABCD3 (ATP binding cassette subfamily D member 3)

Decreased expression (62):
- TNFRSF21 (TNF receptor superfamily member 21)
- MAP7 (microtubule associated protein 7)
- GADD45B (growth arrest and DNA damage inducible beta)
- TMEM156 (transmembrane protein 156)
- SMAD3 (SMAD family member 3)
- THAP9-AS1 (THAP9 antisense RNA 1)
- NSUN6 (NOP2/Sun RNA methyltransferase 6)
- NFKB2 (nuclear factor kappa B subunit 2)
- CUZD1 (CUB and zona pellucida like domains 1)
- GTPBP4 (GTP binding protein 4)
- KIF2C (kinesin family member 2C)
- YIF1B (Yip1 interacting factor homolog B, membrane trafficking protein)
- DENND3 (DENN domain containing 3)
- TCIM (transcriptional and immune response regulator)
- RPL4 (ribosomal protein L4)
- NAT10 (N-acetyltransferase 10)
- CHN1 (chimerin 1)
- TTC17 (tetratricopeptide repeat domain 17)
- PIP4K2B (phosphatidylinositol-5-phosphate 4-kinase type 2 beta)
- PCDHA2 (protocadherin alpha 2)
- GATD3 (glutamine amidotransferase class 1 domain containing 3)
- NME1 (NME/NM23 nucleoside diphosphate kinase 1)
- CAPN11 (calpain 11)
- PFKP (phosphofructokinase, platelet)
- FUBP1 (far upstream element binding protein 1)
- DDB2 (damage specific DNA binding protein 2)
- PHB1 (prohibitin 1)
- PNLIP (pancreatic lipase)
- IL12A (interleukin 12A)
- CCT4 (chaperonin containing TCP1 subunit 4)
- KDELR3 (KDEL endoplasmic reticulum protein retention receptor 3)
- RPL12 (ribosomal protein L12)
- HAVCR1 (hepatitis A virus cellular receptor 1)
- SEC31B (SEC31 homolog B, COPII component)
- ATP5F1B (ATP synthase F1 subunit beta)
- UPF2 (UPF2 regulator of nonsense mediated mRNA decay)
- SORL1 (sortilin related receptor 1)
- HSP90AA1 (heat shock protein 90 alpha family class A member 1)
- POLQ (DNA polymerase theta)
- INS (insulin)
- MTPAP (mitochondrial poly(A) polymerase)
- PCDHA9 (protocadherin alpha 9)
- KCNK5 (potassium two pore domain channel subfamily K member 5)
- MCCC1 (methylcrotonyl-CoA carboxylase subunit 1)
- POLG2 (DNA polymerase gamma 2, accessory subunit)
- TSPAN12 (tetraspanin 12)
- PMS1 (PMS1 homolog 1, mismatch repair system component)
- CDCA4 (cell division cycle associated 4)
- TARBP1 (tRNA guanosine 2 -O-methyltransferase TARBP1)
- CLIP2 (CAP-Gly domain containing linker protein 2)
- RPS2 (ribosomal protein S2)
- CPSF6 (cleavage and polyadenylation specific factor 6)
- TRIP13 (thyroid hormone receptor interactor 13)
- CEP72 (centrosomal protein 72)
- RPL3 (ribosomal protein L3)
- CPA1 (carboxypeptidase A1)
- BRCA1 (BRCA1 DNA repair associated)
- TRAIP (TRAF interacting protein)
- RAD52 (RAD52 DNA repair protein)
- NSUN5P1 (NSUN5 pseudogene 1)
- AURKB (aurora kinase B)
- GAPDH (glyceraldehyde-3-phosphate dehydrogenase)
